Organism: Homo sapiens
Source: Harmonizome dataset LINCS L1000 CMAP Signatures of Differentially Expressed Genes for Small Molecules
Set type: small molecule perturbation
Association: gene-small molecule associations by differential expression of gene following small molecule perturbation
Measurement: gene expression by L1000 assay

Increased expression (28):
AARS1, ARFGAP3, BTG1, CCNG2, CDKN1A, DDIT3, DDIT4, DPYSL2, F13A1, FCGBP, GLRX, HMGCR, IL6ST, LMO4, MBNL2, MKNK2, NEAT1, NUCB2, NUPR1, PHLDA1, PSAT1, PSPH, RHOBTB3, SLC7A11, SQSTM1,
SYNE3, VEGFA, WIPI1

Decreased expression (5):
- CSRP1 (cysteine and glycine rich protein 1)
- FIS1 (fission, mitochondrial 1)
- GBP1 (guanylate binding protein 1)
- NEFH (neurofilament heavy chain)
- SRSF7 (serine and arginine rich splicing factor 7)

Set: BRD-K09549677_-666_HT29_6.0_h_10.0_um
